Gene list: LJP009 HCC515 24H-dasatinib-10
Species: Homo sapiens
Database: Enrichr library LINCS L1000 Chem Pert
Set type: genes differentially expressed after treatment with a drug or compound
Resource: https://clue.io/

Up-regulated or higher (93):
- AKR1C3 (aldo-keto reductase family 1 member C3)
- DNAJC12 (DnaJ heat shock protein family (Hsp40) member C12)
- LRIG1 (leucine rich repeats and immunoglobulin like domains 1)
- MSLN (mesothelin)
- TBL1X (transducin beta like 1 X-linked)
- ARMCX6 (armadillo repeat containing X-linked 6)
- MARCHF8 (membrane associated ring-CH-type finger 8)
- ZNF281 (zinc finger protein 281)
- ASNS (asparagine synthetase (glutamine-hydrolyzing))
- MYH10 (myosin heavy chain 10)
- PLEKHB1 (pleckstrin homology domain containing B1)
- RGS1 (regulator of G protein signaling 1)
- NNMT (nicotinamide N-methyltransferase)
- FXYD2 (FXYD domain containing ion transport regulator 2)
- S100P (S100 calcium binding protein P)
- PXDN (peroxidasin)
- ATF4 (activating transcription factor 4)
- PDZK1IP1 (PDZK1 interacting protein 1)
- TXNL4B (thioredoxin like 4B)
- SCNN1A (sodium channel epithelial 1 subunit alpha)
- CTSD (cathepsin D)
- IGHM (immunoglobulin heavy constant mu)
- CFB (complement factor B)
- ARMCX3 (armadillo repeat containing X-linked 3)
- FOXO4 (forkhead box O4)
- BPIFA1 (BPI fold containing family A member 1)
- TPP1 (tripeptidyl peptidase 1)
- KDELR2 (KDEL endoplasmic reticulum protein retention receptor 2)
- MAPKAPK3 (MAPK activated protein kinase 3)
- CIRBP (cold inducible RNA binding protein)
- CXCL13 (C-X-C motif chemokine ligand 13)
- CP (ceruloplasmin)
- AKR1C2 (aldo-keto reductase family 1 member C2)
- PBXIP1 (PBX homeobox interacting protein 1)
- SPP1 (secreted phosphoprotein 1)
- AKR1C1 (aldo-keto reductase family 1 member C1)
- IGKV4-1 (immunoglobulin kappa variable 4-1)
- SNHG32 (small nucleolar RNA host gene 32)
- SLC6A14 (solute carrier family 6 member 14)
- DHCR24 (24-dehydrocholesterol reductase)
- MAN2A1 (mannosidase alpha class 2A member 1)
- IGKC (immunoglobulin kappa constant)
- VAT1 (vesicle amine transport 1)
- HDAC6 (histone deacetylase 6)
- KLHL24 (kelch like family member 24)
- CLIC4 (CLIC family member 4)
- PTP4A1 (protein tyrosine phosphatase 4A1)
- FGG (fibrinogen gamma chain)
- SLC1A1 (solute carrier family 1 member 1)
- RBPMS (RNA binding protein, mRNA processing factor)
- PYCR1 (pyrroline-5-carboxylate reductase 1)
- EIF4EBP1 (eukaryotic translation initiation factor 4E binding protein 1)
- MTHFD2 (methylenetetrahydrofolate dehydrogenase (NADP+ dependent) 2, methenyltetrahydrofolate cyclohydrolase)
- UBQLN2 (ubiquilin 2)
- HGD (homogentisate 1,2-dioxygenase)
- SLC7A11 (solute carrier family 7 member 11)
- MAGED2 (MAGE family member D2)
- MTUS1 (microtubule associated scaffold protein 1)
- FGB (fibrinogen beta chain)
- CASP7 (caspase 7)
- MTA1 (metastasis associated 1)
- SPINT2 (serine peptidase inhibitor, Kunitz type 2)
- GAB2 (GRB2 associated binding protein 2)
- CBS (cystathionine beta-synthase)
- FN1 (fibronectin 1)
- PHGDH (phosphoglycerate dehydrogenase)
- ABHD4 (abhydrolase domain containing 4, N-acyl phospholipase B)
- LCN2 (lipocalin 2)
- SHC1 (SHC adaptor protein 1)
- DEFB1 (defensin beta 1)
- ST6GAL1 (ST6 beta-galactoside alpha-2,6-sialyltransferase 1)
- ALDH2 (aldehyde dehydrogenase 2 family member)
- EPRS1 (glutamyl-prolyl-tRNA synthetase 1)
- DUSP1 (dual specificity phosphatase 1)
- CCPG1 (cell cycle progression 1)
- COL1A1 (collagen type I alpha 1 chain)
- CPD (carboxypeptidase D)
- IGL (immunoglobulin lambda locus)
- GARS1 (glycyl-tRNA synthetase 1)
- EPHX1 (epoxide hydrolase 1)
- NUPR1 (nuclear protein 1, transcriptional regulator)
- AQP3 (aquaporin 3 (Gill blood group))
- SEL1L3 (SEL1L family member 3)
- XBP1 (X-box binding protein 1)
- IGKV1-5 (immunoglobulin kappa variable 1-5)
- CAPN1 (calpain 1)
- AQP1 (aquaporin 1 (Colton blood group))
- AMACR (alpha-methylacyl-CoA racemase)
- FGA (fibrinogen alpha chain)
- TTC39A (tetratricopeptide repeat domain 39A)
- NEAT1 (nuclear paraspeckle assembly transcript 1)
- HSD17B11 (hydroxysteroid 17-beta dehydrogenase 11)
- GPX3 (glutathione peroxidase 3)

Down-regulated or lower (89):
TM4SF1, MAGEA6, GPRC5A, COL6A2, FABP7, NOL3, PHLDA1, DHRS3, PRSS3, SRSF6, DMD, BAX, SFRP1, IL13RA2, PNP, SPRY2, CAVIN1, MAGEA3, STC1, PRKAR2B, EZH2, PLAT, PMP22, MYC, EMP1,
IER3, MGP, SLC35F2, GINS1, PDGFRA, POLE2, ALDH1A3, PNMA8A, RPS4Y1, PTX3, EPHB2, SOX9, COL13A1, ME2, CHIC2, ENC1, ALDH1A2, CDC42, DDX3Y, CA9, FGF2, FOSL1, PRSS2, CXCL8, NFIB,
TMEM158, HK1, PDLIM1, ADGRL2, DKK1, PHLDA2, AGPAT5, HK2, ANXA2, NES, DST, CTNNAL1, REV3L, PLBD1, GPNMB, SLC43A3, PLEK2, HNRNPL, TPPP3, POSTN, PCNA, TEX10, TRAF3IP2, ARL4C, ALOX5,
EFEMP1, HILPDA, CYP3A5, NREP, NR2F1, LTF, STX1A, SLC16A1, HBEGF, KDM5D, TCF4, CCL2, RUBCNL, HPRT1
